CRCGN013_HEPG2_24H:D22
Homo sapiens, Harmonizome dataset Carcinogenome Chemical Perturbation Carcinogenicity Signatures

trichlorofluoromethane 5.0 um perturbation at 24 h in HEPG2 (Carcinogenome)

Set type: small molecule perturbation
Association: gene-small molecule perturbation associations by differential expression of gene following small molecule perturbation
Measurement: gene expression by L1000 assay

Increased expression (22):
HERC6, NUDT9, E2F2, NR3C1, RXYLT1, SNAP25, TBPL1, RPP38, MCM3, RRS1, ADAT1, CCNH, ST3GAL5, ABCC5, CGRRF1, P4HTM, DRAP1, LCN2, PDSS1, SQOR, TMEM11, PLSCR3

Decreased expression (11):
CNDP2, GNAS, LDHD, DHRS7, TLE1, CDC20, CCNB1, GDPD5, EIF5, ABCF1, ST6GALNAC2
